SNRK knockdown 96h PC3
Homo sapiens, Enrichr library L1000 Kinase and GPCR Perturbations

Set type: genes differentially expressed after knockdown, knockout, mutation or overexpression of the named gene
Resource: https://clue.io/

Up-regulated or higher (300):
AAK1 ABCC1 ABCC10 ACKR1 ACVR1 ADRA2C AFG2B AGK ANKRD28 AP1G1 AP5Z1 APBA1 APOA1 ARHGEF5 ARL4D ASB6 ATF4 AVPR1B B3GALT4 BAHD1 BBS7 BCL10 BICRA BNIP2 BSPRY
C3orf36 C5 C5orf22 CACNB2 CARF CCDC57 CCDC71 CD52 CD7 CDKN1A CDO1 CERNA1 CES1 CHPF CHRNB2 CHRNB4 CHST12 CLIC5 CNOT8 CORT CSF3 CSNK1D CSNK1G1 CTAGE9 CXXC1
CYB5R4 DAB1 DENND4A DHRS2 DHX15 DHX34 DMBT1 DNASE1L2 DPM1 DYRK1B E2F3 EFEMP2 EFNB1 ELP4 ENTPD3 EPB41 EPHA5 EPS15L1 ERI3 ERP44 EXOC7 EYA2 FASTKD1 FBLN2 FBXO34
FBXO4 FCGR1BP FCGR2A FDXR FETUB FKBPL FLJ20712 FMO6P FPR2 FYN G3BP1 GABARAPL3 GFPT2 GGA1 GGA3 GOLGA1 GP9 GPR132 GPR162 GRB10 GRM5 GSC2 GUCY1A2 GYPE H2AC14
H2BC3 HAO1 HAT1 HBP1 HGF HIVEP1 HMGXB3 HNRNPM HOXD12 HP HPCAL4 HPR HRH2 HSD11B2 HSD17B6 HSPH1 HTR1F HUS1 ID1 IFT54 IFT56 IGKV1-5 IGKV1D-8 IL20RA IL21
INPPL1 IQSEC3 IRF1 IRF3 JAKMIP2 JRK KAZN KCNG1 KCNQ1DN KCTD17 KDM4A KIF25 KIF25-AS1 KIF5A KLF17P1 KLHL1 KLRC3 KMT2D LARS1 LINC00597 LINC03124 LMAN2 LOC100131510 LOC100507284 LOC220077
LOC283683 LRP3 LRRC37A3 MAGOH2P MANEA MAP7D3 MED17 MED31 MEGF9 MFAP3 MFSD11 MICU1 MINK1 MOCS3 MOS MRAS MT1G MTF1 MTX2 MUC1 MUC7 MYF5 NBPF10 NCAM2 NCLN
NDUFAF5 NEUROG1 NIF3L1 NIPBL NPPB NPY4R NR2C2 NR3C2 NR4A1 NTM NTRK3 NUP214 ODR4 OR7C1 OTUB1 OVOL2 PAIP1 PANX1 PCDHA2 PCDHB6 PHLDA3 PHLPP1 PIERCE1 PIGR PIK3C3
PIP5K1C PKD1P1 PKDREJ PKP4 PLA2G12A PLAGL2 PPID PPP4R2 PRDM13 PROC PROSER1 PTAFR PTGER1 PYHIN1 QTMAN RABEPK RABGGTA RABGGTB RALA RBCK1 REL RIMS2 RMI1 RNASEH2B RNF122
RNF185 RNF19B RNF2 RNF8 RNFT1 RORB RPH3A RPL10L RPL13 RPL7 RPRD1A RPS14 RPS17 RXFP3 SAP30BP SAP30L SCN7A SELENOW SENP6 SGK1 SIRT5 SKI SLA SLC12A6 SLC25A4
SLC4A5 SLC6A16 SMIM2 SND1-IT1 SOCS7 SOD2 SOHLH2 SOX30 SPCS3 SPIDR SRRT ST6GALNAC5 STAM STAU2 SUPT7L SYNGR4 SYT12 TAAR2 TAF11 TAF4B TARDBP TCF25 THTPA TNFRSF1A TNFRSF21
TPT1 TRAF2 TRIM21 TRIM36 TRPV5 UBAP2L UBR5 UNC93A VRTN VWA7 WIPI1 ZC3H15 ZKSCAN7 ZNF189 ZNF280B ZNF292 ZNF337 ZNF354A ZNF358 ZNF484 ZNF493 ZNF576 ZNF675 ZNF696 ZNF839

Down-regulated or lower (300):
AASS ABCB11 ABCD2 ACSL1 ACSL6 ADAMTSL2 ALDH1L1 AQP2 ARAF ARFGAP1 ARHGEF17 ARL14 ARRB1 ASB7 ASCL2 ASIC4 ASPSCR1 ATP2A1 ATXN7L1 BARX2 BBS4 BCORL1 BHMT2 BIN1 BUB3
C22orf31 CAMK4 CAPG CAPN11 CASR CCDC181 CCDC70 CCDC86 CCT5 CDC6 CDCA3 CDH3 CDK2AP2 CDY1 CEP350 CEP97 CHAF1B CHST3 CISD1 CLCN7 CLCNKB CLDN8 CLDN9 COA1 COL4A4
COLGALT2 COLQ COMT COPE CPNE6 CREBBP CSNK1G2 CXCR3 DDX47 DEPDC5 DERA DEXI DHX57 DHX58 DST EEF1A2 EHBP1L1 EP400 EPHX3 EREG ERG EXPH5 F10 FAHD2A FAM163A
FANCC FHIT FIRRM FLII FYCO1 GABRG3 GAS1 GBE1 GID8 GIPR GLB1L GLI1 GLP2R GOLGA2P5 GPR135 GPS2 GSTM1 GSTM2 GTF2A1 GTF2F2 H4C13 HAVCR1 HCRTR1 HEMK1 HNRNPUL2
HS3ST3B1 HSD17B1 HSD17B14 ICE2 IFNA6 IKBKB IL6ST INTS11 IQCK JPH2 JPT2 KAT2B KAT8 KCNC3 KIF15 KIR3DX1 KL KLHL29 KPNA3 KRT84 LBX1 LFNG LGALS14 LHX6 LINC01963
LIPC LMO1 LONP1 LOXL2 LRPPRC LRRC23 LRRC31 LYZL6 MAB21L4 MACROH2A1 MAGEC2 MAP3K9 MAP4K3 MBNL3 MCPH1 MEAF6 MFAP4 MIPEP MMP26 MPDU1 MPP3 MRPL4 MRPL46 MRPS28 MTHFR
MXD1 MYF6 MYH6 MYO19 MYOT MYOZ1 NACA2 NAGK NAGLU NAGPA NAP1L2 NCOA2 NCOR1 NDRG2 NDUFA9 NME1 NME7 NPAS1 NPHS2 NPR1 NRDE2 OGN OPRD1 OR10C1 OR3A2
PACRG PAQR5 PAX9 PCLAF PCMT1 PER3 PGP PHF2 PIK3C2G PITX2 PLA2G7 PLCH1 PLK4 PNPLA2 POLR2C POLR3K PPM1B PPP1R2 PPP2R5A PRKN PRKRIP1 PRPF31 PTPN3 PYGO1 RAB1A
RABGAP1L RABL6 RAD51B RAN RBMS2 RECQL5 REV1 RFC1 RFC3 RFC5 RFXAP RHOC RNF32 RPL37A RPL3L RPS15 RPS8 RPS9 RRM2 RWDD1 RXRG SCRN3 SEC24D SERPINA10 SGCG
SGK2 SHANK2 SHMT1 SIRPG SLC13A3 SLC18A1 SLC1A4 SLC30A5 SLC35C1 SLC37A1 SLC43A3 SLC9A7 SMC1A SMPDL3B SNHG14 SNPH SNX29P2 SPC25 SPPL2B SRPRA SRRM1 SSTR5 STAT5B SUMO1 SUOX
SUZ12 SYNPO2L SYT5 TAOK2 TBC1D8 TBXT TFPI2 THUMPD2 TIA1 TIMELESS TIMP1 TM9SF3 TNIP3 TOLLIP TOX3 TRAIP TRDN TRIM3 TSC2 TSR3 TTK TUBA4A TUBGCP2 TUBGCP5 TYRO3
UBE2I UBXN6 USP9Y VN1R1 VPS13C WWC3 XRCC4 YY1AP1 ZCCHC8 ZFTA ZFYVE16 ZIC4 ZMYM5 ZNF174 ZNF207 ZNF254 ZNF263 ZNF324B ZNF480 ZNF771 ZNRF4 ZP2 ZSCAN31 ZWINT ZZZ3
